# IRS4

Organism: Homo sapiens
Source: CM4AI KOLF21J CRISPRi Gene Perturbation Atlas, Harmonizome

Up-regulated genes (225):
PSKH2, H2BC3, PRR18, MEST, WNT11, SLC38A1, DYNC2H1, MIOX, TREH, GABRA6, FBXL14, FOXD2, SAG, FNDC8, GPR62, ANXA1, PAX2, OR56B2, CNR2, SCN3A, ASMT, PLB1, DMP1, S100PBP, ZNF668,
TMEM225B, ENTHD1, CLEC6A, DNAH8, LIPI, EPHB3, CHRM4, FBXO40, MUSK, CARD16, NKX6-2, NKTR, EFCAB9, PCDHB13, MUC22, SPINK2, DMRT1, CARNS1, PARP10, MLIP, PFN4, TMEM225, FOXQ1, SLC4A9, IL12A,
KCNJ15, HPX, TFAP2B, VXN, LY96, CD79A, LRRD1, CEACAM16, ACCSL, MOV10L1, URI1, SLX1A, GCSAM, CAPZA1, CNGB3, LBX2, VOPP1, ZBTB25, CBLL1, TAS2R46, LARP1B, GPR83, STRA8, COL19A1, GFOD2,
MNX1, PRB1, PRDM13, ZNF436, GHRH, PTPRC, TG, RTP3, KISS1, CD33, GNAT2, MT4, AGAP2, C3orf80, SLC7A14, STK31, GP2, REC114, GAD1, CFAP184, CCDC38, ISLR2, MS4A7, PPARD, A3GALT2,
CLDN14, NECTIN4, VTN, C22orf42, CIMIP4, SLC25A41, ANXA8, STAB1, FGF22, IL6, PI16, PRH1-TAS2R14, CSNK1G1, CFAP119, GNLY, ARID4A, CT55, GJB5, NXPH3, CTXN2, TMEM132E, LPO, FBXO36, ABHD12B, EIF3G,
ADAP1, GTSF1, AZGP1, S100B, LGSN, NPIPB8, LIMK1, IZUMO1, GOLGA6L7, PERM1, FAM180B, AP2B1, EZHIP, SLC25A31, FOXE3, OTOA, CEACAM8, TMPRSS6, RECK, ART1, OCIAD1, MED28, H2BC18, RLBP1, CSRP3,
C1orf232, MUC20, CPLANE2, PRR15L, FAM153A, SYT5, CASQ1, ZC2HC1B, HPD, SLC28A1, DNAH2, NUDT21, LRRC32, MCOLN1, PROC, ANGPTL3, S100A5, CEACAM1, GLI4, DNAJB7, NOLC1, PODN, ZFPM1, ROBO4, TMEM31,
REXO5, ZC3H11D, MYOCOS, CNOT6, SPATA31E1, GON4L, AATF, TMPRSS11F, LYVE1, ASB12, H3C14, TMEM270, CCL5, PNMA6F, AK9, CCDC152, ACKR2, MSMP, TOMM34, GCM1, ERVFRD-1, ZNF12, MYH6, CDH10, OR14A16,
ALDH3A1, SH2D1B, UBQLNL, GSTCD, FARS2, SPMIP2, SLC23A3, RSPH1, IL23R, MISP, LAMP3, SLC34A3, MYO7A, TRMT112, PKHD1L1, FAM167A, DISP2, CTRB1, SLC4A10, LANCL3, FSHR, RHCG, REP15, SCGB1A1, APOL6
